# CPC020 MCF7 24H-demeclocycline-10.0

Organism: Homo sapiens
Source: Enrichr library LINCS L1000 Chem Pert
Set type: genes differentially expressed after treatment with a drug or compound
Resource: https://clue.io/

Up-regulated or higher (10):
- B9D2 (B9 domain containing 2)
- PTPRC (protein tyrosine phosphatase receptor type C)
- PPFIBP2 (PPFIB scaffold protein 2)
- APOA1 (apolipoprotein A1)
- ABCC8 (ATP binding cassette subfamily C member 8)
- ADCY9 (adenylate cyclase 9)
- ABI2 (abl interactor 2)
- ITGA2 (integrin subunit alpha 2)
- LDLRAP1 (low density lipoprotein receptor adaptor protein 1)
- KCNF1 (potassium voltage-gated channel modifier subfamily F member 1)

Down-regulated or lower (12):
ASPH CRYZ ACTL6B ATXN7L1 CAPZB ATP2B2 DENR CALM1 DSG2 AOX1 CD320 ST3GAL5
